Organism: Homo sapiens
Source: Enrichr library LINCS L1000 Chem Pert
Set type: genes differentially expressed after treatment with a drug or compound
Resource: https://clue.io/

Up-regulated or higher (31):
CLPX, AVEN, ABL1, CIZ1, GHR, DNAJC6, BUB1, DLGAP1, CYP2A7, NOTCH1, ETS2, CDK2, CLTA, MSH6, GPR12, CA12, CCL18, ADCY9, SPP1, CBFA2T2, CDC14A, GNB5, CFAP45, LDOC1, B9D2,
GMNN, CHMP2B, ARHGAP28, NAXD, DYRK1B, CHRDL1

Down-regulated or lower (6):
ABHD5, IL27RA, LDB3, LILRB3, NRXN2, TRAM2

Gene list: CPC001 VCAP 24H-u 18666a-10.0
